Oligodendrocytes Deletion Ep400 Remodeler GSE119127 1
Mus musculus, Enrichr library RNAseq Automatic GEO Signatures Mouse

Study: GSE119127
Set type: genes differentially expressed between conditions of a GEO RNA-seq study

Up-regulated or higher (250):
Cacnb1, Nxpe4, Uggt2, Gm5345, Tmem254, Aasdh, Leng8, Macf1, Ndrg4, Pcdhgb6, Ndst3, Spred3, Gm2011, Alpl, Tmc7, Acsf3, C4b, Ap4e1, Adamts6, Anxa3, FUT10, Cdk17, Nbea, Opn5, Akr1e1,
Gm14862, Tmem38a, Tmem72, Grin2c, Fcrl1, Cpne6, Caskin1, Vegfa, Aifm3, Axdnd1, Zfp781a, Serpina3n, Zhx3, Appl2, Lrrc7, Slc6a1, Peg3, Nrp1, Robo2, Tjp2, Pnpla3, Apc, Cyb5r4, Ivd, Sbno1,
Fbxl18, Fam171b, Acaa1a, Hfm1, Fat4, Klhl9, Camk2b, Psd3, mt-Nd4l, Zfp950, Gm18284, RP24-560O24.2, Igsf1, Pmel, Med12l, Zfp641, Cachd1, Fgd6, Vamp1, Bpifb5, Lgi4, Arnt2, Prob1, 6430550D23Rik, Letm2,
Amer2, Cyp4f15, Gm9522, Kcnd3, Slit1, Mdn1, Atosa, Mycbp2, Bco2, Gm13283, Ntrk3, Tctn1, Agt, Amer1, Myh7, Zbtb37, Gm6829, Pcdhgb8, Tmem44, Fzd3, Golgb1, Disp3, Trpm1, 4833420G17Rik, 1700109H08Rik,
Rps12-ps9, Metap1d, RP23-9C19.1, Zfp446, Golga7b, GM20388, Zmat3, Zfp445, Gm17907, Nrgn, Caprin2, Rpl29, Zmym6, Myh6, Smg1, Cds2, Igsf3, Gpr162, Mlana, Zfp982, Gpr179, Als2cl, Gm10654, I830077J02Rik, Best1,
Paqr8, Cldn34c1, Ccdc88c, Kmt2a, Mcc, Clgn, Ralgapa2, Mid1, Gm16503, Ddit4l, Trim39, Fbxo44, Nrxn1, Ppfia4, Chi3l1, Mapda, Slc17a7, Tmem150c, Gm44133, Smc5, Atp13a4, Aldh7a1, Pou2f1, H2bc21, Dync2h1,
Or10ad1, Slc25a18, Pnpla6, Plxnb1, Dnah7b, Rfxank, Dmxl2, Lrtm3, Spaca6, Chst1, Acat3, Nwd1, Adcy2, Tlr1, Spint1, Pm20d1, Evpl, Ybx2, Mid1-ps1, Lrtm2, Ncoa4-ps, Abhd14b, Fam186a, Zfp879, Son,
Tsku, Kmt2c, Il18bp, Pisd-ps1, Pcdhgb5, Fat3, Boc, Ggnbp1, Pnma8c, Gnao1, Gm13241, Pnisr, Abcc5, Gm45208, Gm18905, Cybrd1, Aqr, Kcnk1, Fam234b, Gcdh, Grin2b, Ank2, Dop1a, Dlg5, Ddhd1,
Npr2, Adcy8, Muc1, Pclo, Bcr, Setd2, Grk3, Cacna2d2, Tnfaip8, Srgap3, Rps15a-ps6, Ddb2, Rapgef3, Wnk3, Rps3a1, Pcdhga6, Pcdhga11, Vill, Cfap100, Nsun7, Pcdhga3, Gm14452, Lman2l, Med12, Slc20a1,
Pcdhga5, Gm10073, Klf7, Cacng8, Dnhd1, Tmc4, 3110070M22Rik, Cry2, Mpp7, AC149090.1, Adgrb1, Kifc2, Hdhd5, Gm43664, Ntng2, Pde1c, Trim12a, Sun1, Gm12918, Gramd1b, Sptbn5, Apc2, Eno1, Mdm4-ps, Dop1b

Down-regulated or lower (250):
AB124611 Acaa1b Ace2 Acsl5 Acta2 Actg2 Adamts16 Adgrg5 Adora2a Anxa1 Arf6 Arhgap9 Arhgdib Armc6 Arpc1b Arpc4 Arpc5 Arsb Atp10d Aurkaip1 B4galnt1 BC028528 Bcl2a1d Blvra C3
Capza1-ps1 Cavin1 Ccl21a Ccl3 Ccl6 Ccna1 Cd14 Cd209f Cd248 Cd300lf Cd52 Cd74 Cebpb Ch25h Chchd5 Clec3b Cnn1 Cnn2 Cnr2 Col18a1 Cox7c Coxfa4l2 Crlf2 Cryab Cryl1
Des Dmrtb1 Dnai3 Dnajb13 Dpep1 Drd2 Ech1 Eif5a Emilin2 Emp3 Eno1b Nbl1 Ets2 Eva1b Evi2a Fam32a Fbxl8 Fcgrt Fcho1 Filip1l Fndc10l Folr2 Foxc1 Foxd1 Fxyd5
Gbp2b Gdf1 Gimap6 Gja4 Glipr2 Gm10557 Gm11868 Gm11942 Gm13233 Gm13268 Gm13328 Gm13394 Gm13841 Gm14150 Gm1866 Gm3095 Gm3411 Gm4332 Gm4366 Gm44958 Gm4735 Gm5150 Gm5510 Gm5900 Gm6123
Gm6356 Gm6728 Gm6916 Gm8116 Gm8152 Gm8210 Gng11 Gpr183 Gpr27 Gpx1 Gsr H2ac1 H2af-ps2 Hdac1-ps Hddc3 Hdhd3 Higd1b Hmga1b Hmgb1-ps3 Hspb2 Ier2 Ifi30 Ifi44 Ifi44l Ifitm1
Ifitm3 Ifnar2 Imp3 Igfbp4 Igfbp7 Ighg3 Il1rl1 Il1rl2 Il34 Isyna1 Itga9 Jak3 Kank4 Kcnj8 Kifc3 Klf2 Klk1b22 Lgals1 Lsp1 Ltc4s Lurap1l Lyl1 Lyzl4 Man2b1 Map3k7cl
Mcpt1 Me2 Mgp Mmp2 Mrpl48-ps Msh5 Mthfd1l Mustn1 Myadm Myl12a Myl6 Myl9 Myo1b Ncf4 Ngf Niban3 Nrep Nrm Nts Nudt16 Ostf1 P2rx1 P2ry13 Pde5a Pfn1
Phlda1 Pianp Pigz Pira13 Pirb Plau Ppp1r14a Procr Pth1r Ptp4a3 Ralb Rasl12 Rbpms Rcsd1 Rex1bd Rhob Rhox4d Rnaset2a Rnps1-ps RP23-179K7.3 RP24-176A1.3 RP24-229E19.1 Rpl13 Rpl17 Rpl27rt
Rpl34-ps1 Rps15a-ps8 Rps18-ps5 Rps18-ps6 Rps2-ps10 Rps26-ps1 Rps27l Rps3a2 Rps3a3 Rps6 S100a11 S1pr2 Sapcd1 Scg5 Sdhb Sec61b Sla Septin4 Sh2d3c Siral2 Smagp Smpd5 Sod3 Srp14 Sycp1
Syngr2 Tagln Tagln2 Tbxa2r Tgfb1i1 Tifa Tlr12 Tlr6 Tmem132b Tmem26 Tpm1 Tpm2 Traf3ip3 Trarg1 Trf Trpc6 Trpv2 Ttc12 Tuba1c Tubb6 Tusc1 Vasp Vtn Wtip Zfp69
